Gene set: CRCGN014_HEPG2_24H:O18
Species: Homo sapiens
Database: Harmonizome dataset Carcinogenome Chemical Perturbation Carcinogenicity Signatures
Description: 2-methyl-2-[4-(1,2,3,4-tetrahydro-1-naphthalenyl)phenoxy]propanoic acid 21.26 um perturbation at 24 h in HEPG2 (Carcinogenome)
Set type: small molecule perturbation
Association: gene-small molecule perturbation associations by differential expression of gene following small molecule perturbation
Measurement: gene expression by L1000 assay

Increased expression (26):
HERC6, BACE2, GPER1, PNKP, EGF, E2F2, RELB, EAPP, DDX42, RRS1, HDGFL3, ANO1, MAP7, CYCS, NUDT9, SOCS2, MX1, IFIT1, HEBP1, CGRRF1, OAS3, HOXA5, TPD52L2, JADE2, HERC5,
ISG15

Decreased expression (12):
- LDHD (lactate dehydrogenase D)
- TSPAN4 (tetraspanin 4)
- KDM3A (lysine demethylase 3A)
- GTPBP8 (GTP binding protein 8)
- PCNA (proliferating cell nuclear antigen)
- ZMIZ1 (zinc finger MIZ-type containing 1)
- CD58 (CD58 molecule)
- CCNB2 (cyclin B2)
- PKIG (cAMP-dependent protein kinase inhibitor gamma)
- RBM34 (RNA binding motif protein 34)
- MAP4K4 (mitogen-activated protein kinase kinase kinase kinase 4)
- SNX11 (sorting nexin 11)
